Organism: Homo sapiens
Source: Harmonizome dataset Carcinogenome Chemical Perturbation Carcinogenicity Signatures
Set type: small molecule perturbation
Association: gene-small molecule perturbation associations by differential expression of gene following small molecule perturbation
Measurement: gene expression by L1000 assay

Increased expression (13):
NUDT9, CARMIL1, NOTCH1, AMDHD2, TREM1, LOC122526780, P4HTM, HLA-DRA, MAPKAPK5, MLLT11, PAXIP1, NSDHL, PSIP1

Decreased expression (18):
PLK1, CNDP2, HSD17B11, ITGAE, LDHD, SLC7A5, CDC20, GNAS, HERPUD1, FIS1, CTNNAL1, OXA1L, SLC10A2, TBL1XR1, TRIB3, P2RX5, ADCYAP1, FLT3

Gene set: CRCGN014_HEPG2_24H:D18
diethyl 2-[(dimethoxyphosphoryl)sulfanyl]succinate 20.25 um perturbation at 24 h in HEPG2 (Carcinogenome)
